Gene set: CRCGN008_HEPG2_24H:I19
Species: Homo sapiens
Database: Harmonizome dataset Carcinogenome Chemical Perturbation Carcinogenicity Signatures
Description: felbamate 20.15 um perturbation at 24 h in HEPG2 (Carcinogenome)
Set type: small molecule perturbation
Association: gene-small molecule perturbation associations by differential expression of gene following small molecule perturbation
Measurement: gene expression by L1000 assay

Increased expression (358):
UBQLN2, KEAP1, SLC35A1, MLLT11, LYN, SNAP25, SSBP2, CYCS, CCDC85B, CDPF1, PPP1R13B, CCNF, DNMT3A, RTN2, YTHDF1, TOPBP1, RRAGA, DDN, SYT1, NPTXR, USP6NL, LPAR2, LOC122526780, CHCHD7, STMN2,
ATP6V1G2, RBFOX1, EPHA3, PSMB8, OXCT1, AXIN1, LOC114841035, ENO3, SCN3B, GOLM1, COXFA4, RHOBTB2, KIF20A, SYN1, NOSIP, STXBP2, CPNE7, RNF208, TRPM4, TMEM59L, GPR162, GALNT12, GABRD, SMAGP, PLXNB2,
HEYL, ZNF428, SETD3, PDGFC, MPV17L-BMERB1, TMEM151B, ADGRA2, ST6GALNAC4, PAK1IP1, FAT4, TMEM268, USP13, RPH3A, TRAF4, ARID5B, SPOP, RFK, NDUFA7, THOP1, ZNF358, NEUROD2, HSPA1A, DPF1, SLIRP, ALG12,
BAG2, DCLK1, RCOR1, LOC100652777, RFPL3, EIF1B, TIMCC, INTS5, N4BP3, IPO13, GLRX2, SEZ6L2, CLBA1, TMEM35A, RNFT1-DT, PWWP3A, BTBD2, YEATS2, UBE2G1, FAU, PCSK2, RFC4, HDAC5, KCNJ2, NCBP2,
DPF3, PIP5K1C, SLBP, CTR9, GNL3, MAB21L1, NHLH1, CHST7, AKR7A3, ATP1A3, TFCP2, RCN1, TAOK3, TMSB10, GPX7, ZNF556, NCAN, OXSR1, SCRN1, B3GNT3, GIT1, RABEPK, DDX49, SLC35B1, SLC17A7,
RAB4A, NOL8, MTARC1, SS18L2, SNTA1, GNPAT, SCAP, B4GALNT1, RNF41, GSR, PXMP4, EXOSC5, COPZ1, CEP15, PIK3CA, RFPL2, CSRNP2, DMXL1, SH3BP1, MYOZ1, TCL1B, CES1, HMGB3, HDAC7, DGKZ,
TEX30, SPTBN4, HPCAL4, RNPEPL1, EIF3CL, CPLX3, NCOA6, BCAS1, DUSP28, COPS5, EYA1, HRK, ITIH1, TPRA1, TUBGCP3, RNF167, DTX4, ARSA, UBTF, OTOR, NHP2, DERA, OTUB1, LPIN2, AMBP,
SPDL1, ATP5MF, NALF2, PPFIA4, EIF4EBP3, SETX, EFEMP1, HACD1, CLPTM1, FXR2, MAN1B1, ALDH1A3, FAAP100, ZNF232, GNB2, POLR1G, SMIM29, STX1A, ZFTA, CYP51A1, RTL10, ZNF593, GGH, NSG2, POLR2I,
AP3B2, FEV, FBXO46, ACTL6B, TJP3, FKBP3, UCK2, JADE3, TET3, ADGRE2, ZMAT4, PNMA2, XPO7, PRPF4, SIGMAR1, LBHD1, KCNIP1, SNW1, NBEA, NGLY1, CYP2E1, TRIAP1, TFAP4, SMYD2, GEMIN4,
ALG6, PANK4, ACYP1, NMU, NPPA, NSMAF, PHOSPHO2-KLHL23, ZNF415, MADD, PRR3, ZNF532, TCL1A, SLC16A5, UNC13A, TM4SF4, DFFB, MEGF8, MAP2K4, CHST2, CUX2, SETD1A, TM6SF1, XYLT1, SNCB, MYBL2,
DAGLA, PRKCI, MPPED1, PGAP4, CRLF2, CCDC85C, ATOSB, FAN1, NID2, DOHH, SPINK1, SLC12A5, PILRA, PLGRKT, PLK3, DGKD, ENTR1, MISP, TSPAN5, LY6G6F-LY6G6D, TNFSF9, TAF9, RASSF2, APOB, SCAND1,
SSNA1, SLC7A10, RIMBP2, FKBP1B, NCAPD3, ABI1, ZMAT3, RBP1, FST, SLC30A3, CAND2, NOP2, PLAAT4, VAV1, EFR3B, UNC5B, HAL, SMPD3, MOSPD1, ACTR5, NDUFB6, SS18L1, MAGED2, HPSE, VILL,
ATP13A3, CTC1, TCF15, LSM7, PHKA2, PRPS2, POLR2H, P2RX4, NEUROD1, KCNG1, DACH1, ALDH3A1, CDH22, WDR41, FMO3, SLC39A1, CYP2A6, NOP16, GABBR2, ZFYVE21, ZNF268, SETBP1, ATP1A2, BIK, CLMN,
AOC2, B3GAT3, SLC35E3, OAS2, SEC62, CDO1, RND1, CAMKV, CCL2, WASHC4, MSANTD3-TMEFF1, ORM2, SLC68A1, BRD3, TMEM94, INKA2, RRAS, DCAF10, EMILIN1, ANG, MPDU1, SLC35H1, MARK3, TBC1D9B, UBE2S,
GAST, PTP4A3, SMC6, DHTKD1, MAT1A, ASIC1, STUM, SLC8A2

Decreased expression (441):
LDHD KDM3A VAT1 PGAM4 STUB1 FASTKD5 ANKRD10 CCNB2 TM9SF3 MAP7 SUV39H1 ZW10 OXA1L DNAJB1 HSPA8 CASP3 CLIC4 ST6GALNAC2 EXT1 ANGPTL7 ECHS1 BLMH CYB5R3 FADD TXNDC9
AKAP8 ANKRD1 MKLN1 ZNF33B FBXL12 PTPN7 KCNK12 MYO19 CHIC2 MMS19 ANTKMT NUBP2 CYP21A2 TSC2 TMEM106C SELE DNAJB6 FGD2 PHF13 CTNNAL1 GATD3 CLN6 RHBDL1 COL17A1 PPIAL4H
IST1 GZMM RHOT2 PSMF1 GPX3 CYP17A1 FRK NGRN SAP130 LMO7 ARPC1B TRAT1 BBX ARHGAP19 BTN2A2 CDR2 GDF10 AIFM1 SFRP5 CD1C SLCO4C1 RBM7 MYO5A SEC14L4 ABI3BP
FSCN2 PWP2 SNTB2 CST7 TRPC3 STK16 ARHGAP9 ACTR1B PFKP MS4A6A ZC3HAV1 TSR3 PLP1 SEC31B KRT86 HELLS CLPX CD59 MSL1 FAM114A1 ABL2 TH XDH SLCO5A1 POM121
TSSK2 CTTN VCAM1 LSM6 CLEC7A RAB11FIP3 PIK3R4 ZNF248 QPCT EFNA2 MNS1 TPI1 CTSK TTC1 RNF125 RPP30 TUBB4A FOXB1 CCL18 ZC3H7A UBASH3A FGL2 ANKRD7 MMP13 CTSA
ANP32D KRT81 WAPL KCNH1 NKX3-2 IMMT HOXA6 TFG GGNBP2 LRRC42 NAA10 TESPA1 CLEC10A CDKN2B CREBL2 LEFTY2 NUCKS1 FIS1 CBX7 HRH2 FZD6 ISLR FRAT2 GSG1 SUSD5
EEIG1 ENTPD7 SNCG ZNF493 DNAH17 TIPIN KLHL11 CCL19 FCER1A SEMG1 AURKC PTH2R UBE2NL INSL6 FMO1 FKBP1C CLCA2 IL18 AFF4 RAD54B ARHGEF28 LCK MLLT10 TNNC1 GOLGA6B
IMPG2 COL4A4 BNIP2 TRDMT1 ZNG1A CCNC STN1 MRPL39 ACR WDR70 CD48 FIRRM LRRC19 CYP26B1 MAGEA8 TBX19 ADRA1B CYP7A1 CHAF1B APLNR MCCC1 GRIN2D BSDC1 RPL10L IGSF6
CCDC70 BAIAP3 CYP11B1 DDX39A CWC25 BABAM1 COXFA4L2 P2RY14 ATP6V1F STARD13 PDK3 RCAN3 ATP6V0E2 ARPC2 GCC1 DCAF13 HLA-DRB4 ASB9 IDH3B GPR171 KIF11 PANK2 TBCC FABP6 MTG1
CDC7 FN3K SHCBP1 COL4A3 LAG3 TIMM8A HESX1 CD207 TGFBR3 WBP1L POU3F4 SCRT1 UBR4 GON4L EIF3G SUPT4H1 GABPA HTR3A COMMD8 LUC7L VANGL1 CREB3L2 KLRF1 NDUFS8 CRIPTO3
CELA2B CD96 COA1 SOX1 NPIPA6 TRIP12 PTTG1IP ICOS DSG1 NME8 LINS1 ABCB1 LCOR ATAD5 HYOU1 AQP1 CSPG4 SPSB3 VCPKMT NACA2 CRTAM HAGH UBE2Q1 PLCG1 TOR1AIP2
WARS2 IL2 RTCB CD1B EDNRB ZNF764 MGAT4A SGK1 MBTD1 DGKE COL13A1 ATP6V0C ZC2HC1C SOX10 VEZT GAN ACKR3 DENND4A TXK ZNF236 PEF1 GFI1 MRPL30 NDUFV1 PTCD3
ITFG1 PIK3R3 N4BP1 SLC13A1 ASXL1 CSGALNACT2 PURG HSD3B1 GRN ALDH18A1 RXRG CPVL ATM UNC119B LDHAL6B NDRG1 MC3R IFT74 BCL2L11 FOXH1 SNIP1 RPAIN UVRAG ASCL2 CD1E
DNAJB14 TAF15 TMC6 APOBEC3C PPARA ART3 NEMF ATP1B2 MED23 ANKZF1 NDNF DST MTMR12 THAP4 FDX1 FKBP1A EPB41L3 ANGPT4 ZNF267 TLR2 GPC3 CD28 COX7A2L HSD17B10 SNRNP25
GFPT2 MINPP1 RENBP HLA-DRB3 ACOT11 ITK ITPRID2 SIX6 SOX30 RHOF GSTK1 HERC3 RASAL2 POLR3F IL7R ZNRF2 RNF24 ZNF518A E2F4 CEACAM8 UBE2I THADA ALLC ZP2 TACC1
AGER PLA2G1B TAX1BP3 RHBDF1 HEXA CDA MED4 PPP4R4 ADAM29 PALS2 CHAMP1 WNT1 RBBP9 VIPR2 IL21R ZNF362 LPIN1 NAALAD2 DAB2 TRMT2B RPS6KB2 CD160 FBXW4 CTLA4 PNLIP
EZH2 NDUFA10 DLG1 PEPD ATP6V0E1 NME7 CH25H CALU HBS1L VPS11 UQCRB PPP1R2C CER1 GET3 FRZB RXFP3 S100B TRPM3 CD69 RHOBTB3 ASCC3 SLC47A1 BMP8A SPATA1 MPZL1
LRRC36 CCR5 SNRPC IFIT1 ACSBG1 SLC12A7 LOC124907012 L1TD1 TAPT1 PAPSS2 HAUS6 CYLD GLP2R MSRB1 TEX28 GUF1
